# BRD-K70489510

Organism: Homo sapiens
Source: Harmonizome dataset LINCS L1000 CMAP Chemical Perturbation Consensus Signatures
Set type: small molecule perturbation
Association: gene-small molecule associations by differential expression of gene following small molecule perturbation
Measurement: gene expression by L1000 assay

Increased expression (32):
INSIG1, NSDHL, FDPS, ABCC5, NUCB2, YARS1, HSD17B7, HMGCS1, FDFT1, MSMO1, CYP51A1, PIP5K1B, DHCR7, GARS1, PCK2, SLC7A11, XPOT, AARS1, NPC1, MVD, CHP1, LSS, SQLE, GLB1, EIF4EBP1,
PRKCH, MTHFD2, EPHB2, IDI1, FADS1, PHGDH, PIK3IP1

Decreased expression (8):
- GAPDH (glyceraldehyde-3-phosphate dehydrogenase)
- TSPAN4 (tetraspanin 4)
- TMSB10 (thymosin beta 10)
- RPL37A (ribosomal protein L37a)
- MCM10 (minichromosome maintenance 10 replication initiation factor)
- RPS14 (ribosomal protein S14)
- PGAM1 (phosphoglycerate mutase 1)
- RPS4Y1 (ribosomal protein S4 Y-linked 1)
